Perturbed factor: Irf6 (DataSet_11_062)
Organism: Mus musculus
Source: KnockTF
Method: differential expression after knockdown or knockout of a transcription factor or cofactor; direction is not given

Most changed genes, in the source's order (500):
Lce1m, Lce1c, Kplce, Krt23, Lce1i, Lce1a2, Lce1h, Lce1l, Lce1a1, Lce1f, Lce1b, Lce1d, Kprp, Krt6b, Xist, Krt6a, Krt16, S100a9, Crct1, S100a8, Cdsn, Tslp, Fmo2, Tmem45b, Krt77,
Il33, Duoxa1, Dsc2, Kctd4, Cpa4, Tmprss11g, Slc46a2, Anxa9, Nkpd1, Smpd3, Kcnh5, Atp6v1c2, Irf6, Il1a, Eps8l1, Sod3, Bmp8a, Bfsp1, Hsbp1l1, Serpina7, Upk3b, P2ry1, Plcxd1, Xkrx, Plcxd2,
Trex2, Gprin2, Or13c7b, Il18, Krt78, Scgb1a1, Nlrp10, Gng4, Plk3, Sdcbp2, Gramd1c, Lce3c, Hal, Ivl, Serpinb6c, Dnase1l2, Pdzrn4, Gpr15lg, Elmod1, Hsd17b14, Cimip6, Tns4, Fndc9, Hephl1, Ccdc175,
Sprr2j-ps, Yod1, Gba2, Dapl1, Slc25a31, Esyt3, Ambn, Ang3, Bcl3, Serpina12, 4930474H20Rik, Fam170a, Slc16a14, AW495222, Pax6os1, Cpn2, Ear3, Rab11fip1, Sectm1a, Spns2, Cxcr6, Slc39a2, Kcnj12, Cbln1os, Psca,
Gm14137, Alox12b, Btc, Susd2, Dleu7, Il1r2, Ces2f, Lnx1, Loricrin, Acsm5, Ltb4r1, Il20ra, Ctsll3, Tmprss11f, Prss42, Serpinb7, Dio1, Tex11, Aif1l, Or4e2, Epgn, Hrnr, Tmem229b, Tead4, Egr2,
Nphp3, Ecm1, Neu2, Lce1g, Dnmt3l, Sprr1b, Bbox1, 9530059O14Rik, AI606473, Samt4, Klre1, Tdrd1, A4galt, Spag6, Bcl2l15, Cyp2b19, Mlxipl, Ereg, Tbc1d21, Krt71, Klk4, C2cd4b, Far2, Gstm6, Spag17,
Gsdma, Tll2, Idi2, Sprr2i, Chga, 6230400D17Rik, Myl6b, Capn9, Csf3, Cylc1, Fetub, Lipk, Ifi202b, Xdh, Zfp874b, Pmaip1, Paqr7, Lgi2, Mthfs, Pla2g5, Atg9b, Ccdc179, Gm19784, Nfe2, Fibcd1,
Rab3b, Egfl8, Ghrl, Rptn, Aqp3, Agpat5, Ppp1r17, Spag1, Pzp2, Izumo3, Klk7, Tll1, Oog4, 2010106E10Rik, Slc6a14, Clmb, Prss46, Ctsr, Il1rapl1, Duox1, Prl7a2, Blnk, Aloxe3, Gnmt, Sh2d4b,
BC053393, Fcho1, Lrit1, Slc6a12, H2-Q2, Gpr152, Mroh9, Tcstv1a, 4930545H06Rik, Henmt1, Defb7, A330076H08Rik, Ccdc159, Gjb2, Slc4a5, Prl8a9, Ttc38, Apol6, Foxb2, Tas2r119, Rgl3, Cripto, Dapk2, Trap1a, Dbpht2,
Otop3, Nt5c3, 4933407L21Rik, P2ry2, 4930526L06Rik, Cdhr1, Mid1, Mael, Obp1a, Guca2b, Ubqln3, Khdc1a, Ugt2b38, Rasef, 4930558K02Rik, 4930500F04Rik, Stk32a, Lcn5, Wnt16, Fgf22, Mpzl2, Lect2, Cxcr2, Armc3, Adh6a,
Gdf15, Irs3, Spink10, Ptpn20, Gpx6, Prtn3, Slc25a48, Krtap4-25, Krtap16-3, Ctla4, 2810429I04Rik, Tmem178, 4930528A17Rik, 2810471M01Rik, Cpvl, Slc18a3, Sdr42e1, Samt3, Hopx, Slfn10, Ambp, Fam167a, Sprr1a, Gm2a, Umod,
Htr5b, 4921511C10Rik, Saa1, A330033J07Rik, Dpep3, Ifng, Nudt17, Cyp2d10, Plk5, Fgg, Orm1, Gpld1, Bpifa3, Lrg1, Cldn23, 4930578M01Rik, Siglecg, Gm94, Klk9, 4930519H02Rik, 9930012K11Rik, Tmprss11e, Cts3, 1700123O21Rik, Lefty2,
Ano4, Hyal5, Pate4, Ccr4, Ddhd1, 5730488B01Rik, Mal, Gpr101, Tex26, 4933422A05Rik, Lrrc69, Glb1l3, Tex16, Fosl1, Ankrd55, Acp5, Aox4, Slc8a2, Rbx1, Ltk, Wnt2, Krt19, 4930429F24Rik, C4bp-ps1, Miox,
Nr1h4, 4930597G03Rik, Hc, Hp, Cpm, Kcng2, Lrrc28, 4930509K18Rik, 1700001O22Rik, Wnt3a, Dusp18, 4921524L21Rik, Ceacam12, Mcpt2, Frat2, Slc9b2, Serpina9, 2900009J06Rik, Akr1d1, Prl3c1, Sval1, Ypel4, Gpsm1, Hpse, Egr4,
1810034E14Rik, Znrf4, Vnn1, Mmp20, Actl11, Cd177, Ces2a, Tbc1d2, Nlrp14, Colec10, Gabrr2, Ccr10, Slc15a2, Klk5, Elfn1, Ano1, Scnn1g, Aldh8a1, Folh1, 2410012E07Rik, Bhlhe40, Tcf23, 4930440C22Rik, Vmn1r13, Rbp1,
Scgb2b27, Xpnpep2, Il4ra, Abcb11, Gjb1, Gulo, A830018L16Rik, Or10d5j, 4933430I17Rik, Ccl1, Defb1, Gsta4, Slc2a1, Hsh2d, Apoa5, C4bp, Anxa8, Prl8a2, Krtap1-5, Defb41, 4933436H12Rik, Uts2, 1700067P10Rik, Tac1, Bmp15,
B3gat2, Il13ra1, Defb3, Krt80, Lipe, Cst5, Celf6, Fxyd7, Apol8, Asb18, Gm11545, Adam8, Dnajb13, Arhgef4, Dhdh, Aqp12, 4930519D14Rik, Crabp2, Dynap, BB283400, Mrgpre, Thbd, Socs1, Lingo3, Acp3,
Fimp1, Hpx, Upk1b, Serpinb3a, Lrrc52, Cwh43, Htr3b, Ankrd61, Gm13752, Rbmxl2, Sncg, Neurod6, Ugt3a2, Tdh, Lyzl4, 4930528D03Rik, Uox, Ccdc81, A330023F24Rik, Slc22a14, Arl4d, Rasgef1c, Slc15a5, Orm3, Psg-ps1,
4933408N05Rik, Iqcf5, Sfn, Igfals, Uty, Tgfbi, Aknad1, Sprr3, Tbc1d9, Ddx3y, Krtap31-1, 4930444M15Rik, Ifnab, Calcb, Tnn, Rimbp3, Ppy, Cobl, Ang2, Slc24a1, Tspo2, Olig3, 2310034O05Rik, 4930503E14Rik, Foxq1,
Ggct, Abhd3, Sned1, Clic3, C920009B18Rik, Islr2, 1700009J07Rik, Gipr, Hyal4, Defb15, Trp53tg5, Gm5082, D730045A05Rik, Ms4a13, Hsd17b2, 4930471M09Rik, Hmox1, Krt79, Wfdc18, Ascl2, 2900041M22Rik, Nrdc, Capn12, Uts2r, Crhbp
